# GSE199606 2 V 4 RICIN MOUSE

Organism: Mus musculus
Source: Enrichr library RummaGEO DrugPerturbations 2025
Set type: genes differentially expressed after treatment with a drug or compound
Resource: https://rummageo.com/

Up-regulated or higher (24):
a Asic5 Cnga4 Col4a5 Cxcl12 Dusp14 Edn3 Grb14 Grhl1 Igsf10 Klk8 Ndnf Nrep Pard6b Pdgfrl Phex Plppr5 Prkag3 Rnase12 Sema3a Slc25a1 Spata22 Spry1 Zranb3

Down-regulated or lower (96):
Acvr1b, Adora2b, Aldh1a3, Alpl, Apobr, Atp6v0a1, Bpifa3, C5ar1, C5ar2, Camkk1, Cass4, Ccl17, Ccr1, Cd300lf, Cd33, Cgn, Chlsn, Cldn1, Cox17, Cp, Csf3r, Cxcr2, Dmxl2, Eci2, F10,
Fes, Fga, Fgg, Fgr, Flot1, Fst, Fth1, Gpr146, Gpr35, Gtf2e2, Gsr, GZMH, Hdc, Htr2c, Igsf6, Il1r2, Il36g, Itgam, Itgax, Klhdc4, Krt28, Lfng, Lrrc25, Marcks, Mmp19,
Mmp25, Mmp9, Mpg, Mxd1, Myo1f, Naaa, Nfam1, Olfm1, Olr1, Pik3r6, Pilra, Pim1, Ppp1r3d, Proz, Ptges, Pgf, Rab44, Rab5c, Rara, Rasgrp4, Rbm24, Relt, Rrbp1, Rtl1, Rtn4rl2,
Sec61a1, Sema4a, Slc11a1, Slc39a7, Sod2, Sphk1, Srpra, St3gal4, Tbxas1, Tgfbi, Tgm2, Tifab, Tinagl1, Tmem154, Tmem254, Tnfsf14, Tram1l1, Tunar, Uggt1, Vax2, Vdr

Study: GSE199606
